Set: cloperastine-3608
Species: Homo sapiens
Database: Harmonizome dataset CMAP Signatures of Differentially Expressed Genes for Small Molecules
Set type: small molecule perturbation
Association: gene-small molecule associations by differential expression of gene following small molecule perturbation
Measurement: gene expression by microarray

Increased expression (96):
- ABCB4 (ATP binding cassette subfamily B member 4)
- ACP3 (acid phosphatase 3)
- ADRB3 (adrenoceptor beta 3)
- AKR1B10 (aldo-keto reductase family 1 member B10)
- APOC1 (apolipoprotein C1)
- ASCL1 (achaete-scute family bHLH transcription factor 1)
- ATF3 (activating transcription factor 3)
- B3GNT4 (UDP-GlcNAc:betaGal beta-1,3-N-acetylglucosaminyltransferase 4)
- BIRC3 (baculoviral IAP repeat containing 3)
- CACNA1D (calcium voltage-gated channel subunit alpha1 D)
- CARTPT (CART prepropeptide)
- CCL5 (C-C motif chemokine ligand 5)
- CCN3 (cellular communication network factor 3)
- CD22 (CD22 molecule)
- CD5 (CD5 molecule)
- CD70 (CD70 molecule)
- CD79A (CD79a molecule)
- CD82 (CD82 molecule)
- CIB2 (calcium and integrin binding family member 2)
- CLDN1 (claudin 1)
- COL13A1 (collagen type XIII alpha 1 chain)
- CTSO (cathepsin O)
- DAPK2 (death associated protein kinase 2)
- DDO (D-aspartate oxidase)
- DDX60 (DExD/H-box helicase 60)
- DNASE2B (deoxyribonuclease 2 beta)
- DPP4 (dipeptidyl peptidase 4)
- DUSP4 (dual specificity phosphatase 4)
- EGR1 (early growth response 1)
- EPHB6 (EPH receptor B6)
- ERCC2 (ERCC excision repair 2, TFIIH core complex helicase subunit)
- ETV5 (ETS variant transcription factor 5)
- ETV6 (ETS variant transcription factor 6)
- GEM (GTP binding protein overexpressed in skeletal muscle)
- GGT1 (gamma-glutamyltransferase 1)
- GLRA2 (glycine receptor alpha 2)
- GP2 (glycoprotein 2)
- HBB (hemoglobin subunit beta)
- HHIPL2 (HHIP like 2)
- HPCAL4 (hippocalcin like 4)
- ICAM1 (intercellular adhesion molecule 1)
- ICOS (inducible T cell costimulator)
- IFIT1 (interferon induced protein with tetratricopeptide repeats 1)
- IFIT2 (interferon induced protein with tetratricopeptide repeats 2)
- IL12RB2 (interleukin 12 receptor subunit beta 2)
- IL13 (interleukin 13)
- IL1RN (interleukin 1 receptor antagonist)
- IL5RA (interleukin 5 receptor subunit alpha)
- INHBE (inhibin subunit beta E)
- ISG20 (interferon stimulated exonuclease gene 20)
- IVL (involucrin)
- KCNC3 (potassium voltage-gated channel subfamily C member 3)
- KLF12 (KLF transcription factor 12)
- LRTM1 (leucine rich repeat transmembrane protein 1)
- MAFF (MAF bZIP transcription factor F)
- MARK4 (microtubule affinity regulating kinase 4)
- MCAM (melanoma cell adhesion molecule)
- MID1 (midline 1)
- MLN (motilin)
- MXRA8 (matrix remodeling associated 8)
- NCKIPSD (NCK interacting protein with SH3 domain)
- NELL2 (neural EGFL like 2)
- NFKBIL1 (NFKB inhibitor like 1)
- NR4A1 (nuclear receptor subfamily 4 group A member 1)
- OASL (2'-5'-oligoadenylate synthetase like)
- PALM (paralemmin)
- PHLDB1 (pleckstrin homology like domain family B member 1)
- PLEKHF1 (pleckstrin homology and FYVE domain containing 1)
- PRDM12 (PR/SET domain 12)
- PRKACA (protein kinase cAMP-activated catalytic subunit alpha)
- PSG4 (pregnancy specific beta-1-glycoprotein 4)
- PSMD4 (proteasome 26S subunit ubiquitin receptor, non-ATPase 4)
- PTGDS (prostaglandin D2 synthase)
- PTGIS (prostaglandin I2 synthase)
- PTPRCAP (protein tyrosine phosphatase receptor type C associated protein)
- RARB (retinoic acid receptor beta)
- RBM48 (RNA binding motif protein 48)
- RELB (RELB proto-oncogene, NF-kB subunit)
- RND1 (Rho family GTPase 1)
- RPGRIP1 (RPGR interacting protein 1)
- SCARA3 (scavenger receptor class A member 3)
- SLCO1A2 (solute carrier organic anion transporter family member 1A2)
- SOX2 (SRY-box transcription factor 2)
- SPOCK2 (SPARC (osteonectin), cwcv and kazal like domains proteoglycan 2)
- SPTB (spectrin beta, erythrocytic)
- SQSTM1 (sequestosome 1)
- SRPK2 (SRSF protein kinase 2)
- TNFRSF11B (TNF receptor superfamily member 11b)
- TRIM2 (tripartite motif containing 2)
- TRPV4 (transient receptor potential cation channel subfamily V member 4)
- TTPA (alpha tocopherol transfer protein)
- UCP3 (uncoupling protein 3)
- VSX1 (visual system homeobox 1)
- ZBTB17 (zinc finger and BTB domain containing 17)
- ZC2HC1C (zinc finger C2HC-type containing 1C)
- ZFP64 (ZFP64 zinc finger protein)

Decreased expression (98):
CLGN SLC52A1 C1orf35 NUDT18 ARHGAP11A ZBTB6 GPR27 B9D2 PPARG HOXA4 KRT9 HDAC7 CD53 RGS2 USP36 PLCD1 GLDC SLC68A1 TRDMT1 CCDC85C GPR21 CIDEB CALML5 TRPV1 VCPIP1
CUZD1 HMGB3P1 LRP2 TUT1 IFNA17 TNFRSF11A H4C6 CLUHP3 ZNF480 DRC8 APBB3 CACNA1H ERN2 C8orf44 LEFTY1 THNSL1 ENO2 RAPGEFL1 RABL3 EPN1 YY2 NT5C MAB21L4 PCF11 RAB3D
CD3D ANKRD36 DFFB PRELID3A PLCB3 SLC38A12 CCZ1B CD302 GUSBP3 MSANTD2 SEMA4D ACTL8 ARPIN USB1 FGL1 TMEM158 NPFFR1 MAP3K1 KBTBD11 CGREF1 PPP1R9A PCDHGB5 OR2B6 EPPK1 ASAP1-IT1
C8ORF60 DOK2 PAIP2B NT5DC3 NOL10 BIRC7 LOXL3 DYSF BGLAP NOCT TUBA3C ARID3B F2R PDPR ZNF701 AMT TRMT2A METTL8 CDK6 ZNF484 BBS7 UNC93B1 ZNF721
